pempidine
Homo sapiens, Harmonizome dataset LINCS L1000 CMAP Chemical Perturbation Consensus Signatures

Set type: small molecule perturbation
Association: gene-small molecule associations by differential expression of gene following small molecule perturbation
Measurement: gene expression by L1000 assay

Increased expression (7):
STXBP1, YME1L1, RRP8, KCNA4, BMP6, NR3C1, EML3

Decreased expression (4):
- BID (BH3 interacting domain death agonist)
- MT1X (metallothionein 1X)
- WASHC4 (WASH complex subunit 4)
- DNAJA3 (DnaJ heat shock protein family (Hsp40) member A3)
